Organism: Homo sapiens
Source: Enrichr library L1000 Kinase and GPCR Perturbations
Set type: genes differentially expressed after knockdown, knockout, mutation or overexpression of the named gene
Resource: https://clue.io/

Up-regulated or higher (300):
AAK1, ABCB6, ABHD8, ACBD4, ACLY, ADCY10, ADGRB3, AGAP2, AJAP1, AKAP8L, ALPI, AMBRA1, ANKH, ANKLE2, AOAH, APBB1, AQP6, ARAP1, ARSA, ASMT, ATOSB, ATP6V0A1, ATXN2L, BAIAP2, BAZ2A,
BEAN1, BLTP3B, BRSK2, BSN, BTN2A3P, C1QL1, C22orf31, C5AR2, CABP5, CABYR, CACNA1I, CBLB, CBR1, CCDC28A, CCR6, CD226, CD2BP2, CDC42EP2, CDH15, CDK5R1, CDKN1A, CDKN2D, CHERP, CHN2, CHRD,
CHRNB1, CLSTN1, CNKSR2, CPT1A, CTSL, CYP2R1, CYP2U1, CYRIB, CYTH2, CYTH3, DDX28, DENND2D, DNAH2, DNAJB12, DOC2A, DOCK5, DOCK9, DRD5, EAPP, EIF3M, EPOR, ERICH1, ETV7, EWSR1, EXOC6B,
EYA3, FAT1, FBXL18, FBXL8, FEZ2, FKBP6, FOXD3, FOXE3, FOXN1, FOXP3, FUT9, GDF11, GDF2, GIPR, GJB3, GLRA1, GLRX, GNAT1, GNAT3, GNB5, GNGT1, GPR132, GPR37L1, GPR45, GPR75,
GRAP, GRIA1, GRIK2, GRIK4, GRIN2C, GRK1, GRM1, H2BC11, H2BC13, HCFC1, HCRTR1, HECTD3, HIF3A, HLA-DRB6, HNF4A, HPCA, HPCAL4, HSD17B10, HSD3B1, HTR1A, HTR1D, HTR5A, HYAL4, IFNA6, IGF2R,
IGH, IGHG1, IGLV6-57, IGSF9B, IKZF4, IL23A, INHBA, INO80B, INPP1, INPP5K, IRS4, ITGA2B, ITGB3, JAK3, KAT8, KCNA4, KCNB2, KCNJ4, KCNK1, KIF24, KIR2DL2, KIR3DX1, KRT37, LARGE1, LDLR,
LILRA1, LOC100134713, LOC202181, LOC284244, LOC730227, LONRF3, MAPK8IP2, MAS1, MBL1P, MDFI, MEF2D, MISP, MKRN3, MOK, MRM2, MRTFA, MYL10, MYL7, MYO7A, MYOD1, NCOR2, NDUFAF5, NDUFS3, NDUFS8, NEUROD4,
NEUROD6, NF1, NOL12, NOSIP, NUDC, NXPH4, OR1A1, P2RY1, P4HA2, PCDH1, PCDHA9, PCDHGA9, PCNX2, PCSK6, PDHX, PDZD7, PHF20L1, PHLPP1, PHYHIP, PI4KB, PIN1P1, PIWIL1, PKD2L1, PKD2L2, PLD2,
PLPPR2, PLSCR1, POLD4, POLQ, POMT2, POU3F1, POU6F1, PPIEL, PPP2R5B, PPP6R1, PRDM13, PRDM2, PRSS1, PRY, PSG2, PSMB1, PSME2, PTAFR, PYGO1, RAB7A, RAPSN, RARA, RCE1, REEP2, REPS1,
RGR, RHO, RIN1, RING1, RMND5A, RMND5B, RNF40, RNF5, RPL21, RXFP3, S100A5, SAA3P, SART1, SCNM1, SEC24C, SEMA6C, SGCD, SHANK2, SIGLEC8, SIRT4, SLC14A2, SLC19A4P, SLC25A23, SLC25A42, SLIT1,
SLITRK2, SNTG2, SOCS3, SOX15, SP2, SP3P, SPACA1, SQSTM1, SRCAP, SSTR2, ST8SIA5, STX4, SUPT7L, SYF2, TACR1, TAOK2, TCTN1, TECTA, TET3, TFE3, TFIP11, THPO, THTPA, TIMP2, TMEM209,
TMX2, TNFSF11, TNN, TNNI3K, TPSD1, TRIM62, TRPC3, TSC22D2, TSC22D3, UBE2D1, UBXN1, ULBP1, VDR, WIPF2, WNT1, XCR1, YIF1B, YIPF4, ZBTB7A, ZKSCAN8, ZNF419, ZNF613, ZNF668, ZNF671, ZNF8

Down-regulated or lower (300):
ACADSB ACOT11 ACTR8 ADAM22 ADAM5 ADAM7 ADSS2 AGK AGTR2 AKR1D1 ARFGEF2 ARHGAP28 ARMC7 ARSB ATG10 ATP5F1A AURKA BDH1 BICDL1 BIRC5 BRF1 BTC BUB1 CASP3 CATSPERG
CCNA2 CDADC1 CDC25B CDC5L CDV3 CENPS CEP131 CFAP410 CHAF1B CHRNB3 CLN6 CMC4 CNDP2 CNOT9 COL19A1 COQ3 CPED1 CPN1 CPNE3 CRISP1 CSDE1 CSE1L CSK CSTF1 CTAGE1
CYLC2 CYP2A7P1 CYP2B6 CYP2C19 CZIB DBT DCLRE1B DDX19A DDX47 DELEC1 DHODH DLK2 DONSON DRD2 DSCC1 E2F4 EDDM3A EEF1G EFCAB14 EIF2B3 ELK4 ELP1 EPHA5 EPPIN ERCC8
ERMAP ETAA1 ETV3 EXOG FAM13C FAM182B FAM186A FANCA FASLG FLI1 FLJ21369 FOXM1 FRMD4B FSHR GFUS GGTLC2 GINS3 GK2 GMNN GRIN2B GSG1 GTF2A2 GTF2E2 HADH HECW1
HFE HGF HLA-DRB4 HNRNPA1 HOXB8 HPS1 HRH4 HS3ST3B1 HSD17B11 HTR1E IAPP IBTK ICMT IFNA16 IFT56 IL17A IL5RA INVS IRAK4 IRGC ITSN1 IVD KANSL3 KCNV2 KIAA0087
KIF15 KIF20A KIF25 KLHL1 KLHL22 LBX1 LGALS4 LHCGR LILRP2 LIMD1 LINC00474 LINC01558 LOC100130354 LOC100287483 LOC100507164 LPAL2 LRIT1 LY6G6E LY9 MAN1A2 MANEA MAPKAPK2 MBD2 METTL8 MIA2
MIS18A MLL4 MLLT10 MON2 MRPL19 MRPL39 MSH6 MTA1 MTHFD2 MTMR10 MYBL2 MYC NACA NACA4P NCAPG2 NCAPH2 NDUFB2 NEURL1 NFX1 NMBR NME8 NOCT NPY2R NR2F6 NRAS
NRBP1 NUP205 OCLM ODAD2 ODF1 OPN1SW OPRM1 OR7E19P OSGEP PAFAH1B3 PARP2 PCBP2 PCDHA10 PCDHGB6 PDGFB PDS5A PECR PFKL PGAM1 PHF2 PHF7 PHTF2 PIK3R2 PMFBP1 POLE2
PON1 PPARA PPCDC PPP1R2C PRDM5 PRKAR2A PRMT2 PRO2012 PRPF4 PSMC3IP PSMD5 PTCH2 QPCTL RAD51 RAD54B RBBP9 RFC1 RGS12 RGS3 RPL13A RPL19 RPL22 RPL27 RPL35A RPP38
RPS2 SARDH SCGB1D1 SCIN SCN11A SEC14L3 SENP5 SERBP1 SERPINB13 SETD4 SHH SLC11A2 SLC18A1 SLC24A1 SLC25A10 SLC25A30 SLC6A11 SLCO1A2 SLF2 SNTB2 SOS2 SOX1 SPDEF SPTLC3 SSTR1
SSX3 SULT1E1 TAAR5 TAB1 TAF4 TAS2R14 TAS2R8 TAT TBL1Y TCERG1 TDRD1 TEX13A TGS1 TIMELESS TLE1 TMCO1 TMEM51 TMSB10 TNFRSF21 TNPO2 TNR TOMM70 TOP3A TRAIP TRMO
TRPV4 TTC12 UBE3B UBE3C UGT2B15 USP34 UTP20 WDR25 WDR3 WRNIP1 XRCC6 XYLB ZBTB14 ZC3H14 ZCCHC4 ZCWPW1 ZFP30 ZMYM4 ZNF221 ZNF287 ZNF44 ZNF460 ZNF510 ZNF783 ZPBP

Gene list: RYK knockdown 96h HT29
